carmustine-6914
Homo sapiens, Harmonizome dataset CMAP Signatures of Differentially Expressed Genes for Small Molecules

Set type: small molecule perturbation
Association: gene-small molecule associations by differential expression of gene following small molecule perturbation
Measurement: gene expression by microarray

Increased expression (99):
B4GALT4, RABGGTB, UPF3A, ADGRA3, RP2, MAPKBP1, BRWD1, SPIDR, SLC27A6, AKR1C2, NUP62CL, NCKAP1, LIN7C, ATR, FBXL4, WDR47, ZCCHC2, ANKRD12, ITGB5, DCAF13, RNF13, TRPC1, KCTD13, SENP6, GCLM,
ZBTB39, JMJD1C, ME1, MTF2, PPWD1, FZD7, OSGIN1, MEX3C, CCNG2, MTM1, PMAIP1, SRSF11, HPSE, EGR3, ATP11A, PPFIA3, TAX1BP1, EVI5, GADD45A, SLC7A11, TXNRD1, VCPKMT, RXYLT1, DUSP5, PBXIP1,
DYNC2I1, CITED2, AKAP17A, TCF12, TBC1D4, CDYL, FECH, SENP3, DRC8, FAS, MPHOSPH9, MDM2, CPOX, PER3, MTCL1, SLF2, HAUS6, ATAD2B, BCL2L11, TCAF1, ZNF200, NEDD9, OSTM1, MBIP, UBR5,
SP100, PDCL, EHHADH, HMOX1, PTPN13, AFG2B, PCNX4, SPG21, DYRK2, MIR22HG, SRSF8, CREM, AKR1C1, ZFX, RUFY3, TSFM, WRN, MTMR2, CEP76, EPHA2, TGIF1, RAB28, WDR7, ZNF580

Decreased expression (99):
- ABHD14A (abhydrolase domain containing 14A)
- AGBL5 (AGBL carboxypeptidase 5)
- ANKZF1 (ankyrin repeat and zinc finger peptidyl tRNA hydrolase 1)
- AP4M1 (adaptor related protein complex 4 subunit mu 1)
- ARL2 (ARF like GTPase 2)
- ATAD3A (ATPase family AAA domain containing 3A)
- BCAS4 (breast carcinoma amplified sequence 4)
- CAD (carbamoyl-phosphate synthetase 2, aspartate transcarbamylase, and dihydroorotase)
- CAPNS1 (calpain small subunit 1)
- CCNL2 (cyclin L2)
- CDC37 (cell division cycle 37, HSP90 cochaperone)
- CDK9 (cyclin dependent kinase 9)
- CLIC3 (CLIC family member 3)
- CNKSR1 (connector enhancer of kinase suppressor of Ras 1)
- CPPED1 (calcineurin like phosphoesterase domain containing 1)
- CREB3 (cAMP responsive element binding protein 3)
- CRIP2 (cysteine rich protein 2)
- CYC1 (cytochrome c1)
- DBNDD1 (dysbindin domain containing 1)
- ELMO3 (engulfment and cell motility 3)
- FBXL6 (F-box and leucine rich repeat protein 6)
- FCHO1 (FCH and mu domain containing endocytic adaptor 1)
- FOXRED2 (FAD dependent oxidoreductase domain containing 2)
- GLTP (glycolipid transfer protein)
- GPHN (gephyrin)
- GPX4 (glutathione peroxidase 4)
- GSTM2 (glutathione S-transferase mu 2)
- GUSBP3 (GUSB pseudogene 3)
- H2BC10 (H2B clustered histone 10)
- HPS6 (HPS6 biogenesis of lysosomal organelles complex 2 subunit 3)
- IGFBP6 (insulin like growth factor binding protein 6)
- LOXL1 (lysyl oxidase like 1)
- LRRC37A3 (leucine rich repeat containing 37 member A3)
- MAN2C1 (mannosidase alpha class 2C member 1)
- MC1R (melanocortin 1 receptor)
- MED18 (mediator complex subunit 18)
- MFSD11 (major facilitator superfamily domain containing 11)
- MGAT4B (alpha-1,3-mannosyl-glycoprotein 4-beta-N-acetylglucosaminyltransferase B)
- MICALL2 (MICAL like 2)
- MLF2 (myeloid leukemia factor 2)
- MPDU1 (mannose-P-dolichol utilization defect 1)
- MRM1 (mitochondrial rRNA methyltransferase 1)
- MT3 (metallothionein 3)
- NME6 (NME/NM23 nucleoside diphosphate kinase 6)
- P2RX4 (purinergic receptor P2X 4)
- PCSK7 (proprotein convertase subtilisin/kexin type 7)
- PGD (phosphogluconate dehydrogenase)
- PIGL (phosphatidylinositol glycan anchor biosynthesis class L)
- PLK1 (polo like kinase 1)
- PLP2 (proteolipid protein 2)
- POGK (pogo transposable element derived with KRAB domain)
- POLR2J2 (RNA polymerase II subunit J2)
- PRKCD (protein kinase C delta)
- PSENEN (presenilin enhancer, gamma-secretase subunit)
- PSMC3 (proteasome 26S subunit, ATPase 3)
- RANGRF (RAN guanine nucleotide release factor)
- RFNG (RFNG O-fucosylpeptide 3-beta-N-acetylglucosaminyltransferase)
- RNF25 (ring finger protein 25)
- RTL10 (retrotransposon Gag like 10)
- S100A9 (S100 calcium binding protein A9)
- SCMH1 (Scm polycomb group protein homolog 1)
- SGF29 (SAGA complex associated factor 29)
- SH3BGRL3 (SH3 domain binding glutamate rich protein like 3)
- SH3GLB2 (SH3 domain containing GRB2 like, endophilin B2)
- SLC35C1 (solute carrier family 35 member C1)
- SLC35H1 (solute carrier family 35 member H1)
- SLC41A3 (solute carrier family 41 member 3)
- SLC9A8 (solute carrier family 9 member A8)
- SMG9 (SMG9 nonsense mediated mRNA decay factor)
- SNORA21 (small nucleolar RNA, H/ACA box 21)
- STAG3L1 (STAG3 cohesin complex component like 1 (pseudogene))
- STX10 (syntaxin 10)
- SULT2B1 (sulfotransferase family 2B member 1)
- SYNE2 (spectrin repeat containing nuclear envelope protein 2)
- TECR (trans-2,3-enoyl-CoA reductase)
- TH (tyrosine hydroxylase)
- THEM6 (thioesterase superfamily member 6)
- TLE5 (TLE family member 5, transcriptional modulator)
- TM7SF2 (transmembrane 7 superfamily member 2)
- TNFRSF12A (TNF receptor superfamily member 12A)
- TOMM22 (translocase of outer mitochondrial membrane 22)
- TOP6BL (TOP6B like initiator of meiotic double strand breaks)
- TP53I3 (tumor protein p53 inducible protein 3)
- TPST1 (tyrosylprotein sulfotransferase 1)
- TRAIP (TRAF interacting protein)
- TRIM66 (tripartite motif containing 66)
- TRPM4 (transient receptor potential cation channel subfamily M member 4)
- TSPAN1 (tetraspanin 1)
- TTPAL (alpha tocopherol transfer protein like)
- UBE2L6 (ubiquitin conjugating enzyme E2 L6)
- UBE2M (ubiquitin conjugating enzyme E2 M)
- UBE2S (ubiquitin conjugating enzyme E2 S)
- VPS9D1 (VPS9 domain containing 1)
- WDR25 (WD repeat domain 25)
- XPNPEP3 (X-prolyl aminopeptidase 3)
- XRCC3 (X-ray repair cross complementing 3)
- YIPF5 (Yip1 domain family member 5)
- ZMAT3 (zinc finger matrin-type 3)
- ZNF665 (zinc finger protein 665)
